# BRD-K01292756_-666_MCF7_24.0_h_10.0_um

Organism: Homo sapiens
Source: Harmonizome dataset LINCS L1000 CMAP Signatures of Differentially Expressed Genes for Small Molecules
Set type: small molecule perturbation
Association: gene-small molecule associations by differential expression of gene following small molecule perturbation
Measurement: gene expression by L1000 assay

Increased expression (64):
- ALDOC (aldolase, fructose-bisphosphate C)
- GAS6 (growth arrest specific 6)
- HMOX1 (heme oxygenase 1)
- ASNS (asparagine synthetase (glutamine-hydrolyzing))
- CXCL9 (C-X-C motif chemokine ligand 9)
- TLR4 (toll like receptor 4)
- SQLE (squalene epoxidase)
- ARHGEF2 (Rho/Rac guanine nucleotide exchange factor 2)
- HMGCS1 (3-hydroxy-3-methylglutaryl-CoA synthase 1)
- PYCARD (PYD and CARD domain containing)
- CD44 (CD44 molecule (IN blood group))
- 1060P11.3
- SNX13 (sorting nexin 13)
- RNASE1 (ribonuclease A family member 1, pancreatic)
- HLA-DQA1 (major histocompatibility complex, class II, DQ alpha 1)
- PCK2 (phosphoenolpyruvate carboxykinase 2, mitochondrial)
- HMGCR (3-hydroxy-3-methylglutaryl-CoA reductase)
- SCGB1D2 (secretoglobin family 1D member 2)
- ELOVL6 (ELOVL fatty acid elongase 6)
- IER5 (immediate early response 5)
- SCGB2A2 (secretoglobin family 2A member 2)
- DHCR7 (7-dehydrocholesterol reductase)
- VEGFA (vascular endothelial growth factor A)
- ARNT2 (aryl hydrocarbon receptor nuclear translocator 2)
- ATF3 (activating transcription factor 3)
- NUPR1 (nuclear protein 1, transcriptional regulator)
- CRABP2 (cellular retinoic acid binding protein 2)
- FN1 (fibronectin 1)
- FADS1 (fatty acid desaturase 1)
- CYP51A1 (cytochrome P450 family 51 subfamily A member 1)
- DUSP4 (dual specificity phosphatase 4)
- NT5E (5'-nucleotidase ecto)
- THBS2 (thrombospondin 2)
- CBS (cystathionine beta-synthase)
- CLIC4 (CLIC family member 4)
- DDIT3 (DNA damage inducible transcript 3)
- CD24 (CD24 molecule)
- LDLR (low density lipoprotein receptor)
- CDKN1A (cyclin dependent kinase inhibitor 1A)
- FDPS (farnesyl diphosphate synthase)
- TRIM2 (tripartite motif containing 2)
- HSPA6 (heat shock protein family A (Hsp70) member 6)
- CHAC1 (ChaC glutathione specific gamma-glutamylcyclotransferase 1)
- FAM117A (family with sequence similarity 117 member A)
- INSIG1 (insulin induced gene 1)
- NEAT1 (nuclear paraspeckle assembly transcript 1)
- SLC38A2 (solute carrier family 38 member 2)
- RND3 (Rho family GTPase 3)
- RAP1GAP (RAP1 GTPase activating protein)
- IGFBP7 (insulin like growth factor binding protein 7)
- PHGDH (phosphoglycerate dehydrogenase)
- ACAT2 (acetyl-CoA acetyltransferase 2)
- SGK1 (serum/glucocorticoid regulated kinase 1)
- VAT1 (vesicle amine transport 1)
- GDF15 (growth differentiation factor 15)
- KCNJ2 (potassium inwardly rectifying channel subfamily J member 2)
- MSMO1 (methylsterol monooxygenase 1)
- SCD (stearoyl-CoA desaturase)
- DDIT4 (DNA damage inducible transcript 4)
- TSC22D3 (TSC22 domain family member 3)
- SCGB2A1 (secretoglobin family 2A member 1)
- APOLD1 (apolipoprotein L domain containing 1)
- RHOB (ras homolog family member B)
- GREM1 (gremlin 1, DAN family BMP antagonist)

Decreased expression (13):
- ADGRL2 (adhesion G protein-coupled receptor L2)
- FEN1 (flap structure-specific endonuclease 1)
- H2AX (H2A.X variant histone)
- HNRNPM (heterogeneous nuclear ribonucleoprotein M)
- ITPR1 (inositol 1,4,5-trisphosphate receptor type 1)
- KIF20A (kinesin family member 20A)
- KPNA2 (karyopherin subunit alpha 2)
- MEIS2 (Meis homeobox 2)
- NHERF1 (NHERF family PDZ scaffold protein 1)
- NR2F1 (nuclear receptor subfamily 2 group F member 1)
- SDC2 (syndecan 2)
- SERPINB2 (serpin family B member 2)
- XYLT1 (xylosyltransferase 1)
